Genes Up-Regulated In Expression In Striatum Of 11 Mon BACHD-deltaN17 HD Mice GSE64386
Homo sapiens, Enrichr library HDSigDB Human 2021

Study: GSE64386
Set type: gene signatures collected for Huntington's disease research
Resource: https://www.hdinhd.org/

Genes (1313):
AARS1, AATF, ABCA2, ABCA7, ABCA8, ABCA9, ABHD14B, ABHD17B, ACACA, ACADM, ACADVL, ACBD3, ACD, ACER3, ACIN1, ACOT1, ACOT11, ACOT2, ACOT7, ACOT9, ACSL5, ACTN4, ACTR5, ACY3, ADAMTSL5,
ADAT2, ADCY6, ADGRG5, ADH5, ADI1, ADK, ADM, ADNP, ADSS1, AFF1, AFMID, AGTRAP, AHI1, AHSA1, AHSA2P, AIDA, AIP, AKAP12, AKR1A1, AKR1B10, AKR1B15, ALDH3A2, ALG5, AMFR, AMMECR1L,
AMPH, ANAPC7, ANGPT1, ANGPTL4, ANKLE2, ANKRD54, ANLN, ANP32A, ANP32CP, ANP32D, ANTKMT, ANTXR1, ANXA2, ANXA2P2, ANXA4, ANXA5, AP2B1, AP2S1, APBA3, APEH, APLP2, APMAP, APOBEC1, APOC1, APOC4,
APOD, APOE, AQP11, AQP4, ARFGAP3, ARHGAP17, ARHGAP23, ARHGAP39, ARHGAP5, ARHGEF1, ARHGEF18, ARHGEF6, ARID5B, ARL11, ARL5A, ARL6IP5, ARMC8, ARMC9, ARMCX5, ARPC1A, ARPC1B, ARRDC2, ARSA, ARSB, ASAH1,
ASB13, ASF1A, ASPG, ASPH, ATAT1, ATE1, ATF5, ATG2B, ATIC, ATP5MC1, ATP6AP1, ATP6AP2, ATP6V0E1, ATRAID, B2M, B3GALNT1, BACH1, BAG3, BARX1, BCAP31, BCAR1, BCAS1, BCKDK, BCL10, BCL2L1,
BCL2L11, BCL6, BDH2, BEND6, BEX1, BEX2, BLCAP, BLOC1S4, BLOC1S5, BMI1, BMP4, BNIP2, BORCS6, BPNT1, BRD9, BROX, BRPF1, BSCL2, C1QA, C1QB, C1QC, C2, C2CD2, C4A, C4B,
C4B_2, CACFD1, CACNB4, CAPG, CAPN2, CAPN5, CARHSP1, CASP1, CASP2, CASP6, CAVIN2, CBFA2T2, CBFB, CBX5, CBX8, CCDC120, CCDC126, CCDC43, CCDC77, CCDC82, CCL15, CCL18, CCL23, CCL3, CCL3L1,
CCL3L3, CCL4, CCL4L1, CCL4L2, CCNG1, CCNQ, CCS, CCT3, CD109, CD14, CD151, CD274, CD2BP2, CD52, CD63, CD74, CD82, CD84, CD99L2, CDAN1, CDC20, CDC37L1, CDC45, CDH19, CDH22,
CDK14, CDKL2, CDKN1A, CDKN1B, CDKN1C, CDR2, CEBPB, CELA1, CEMIP2, CEND1, CENPL, CENPN, CEP120, CEP135, CEP164, CERS2, CERS5, CFAP410, CGGBP1, CGRRF1, CH25H, CHKB, CHST8, CHUK, CIAPIN1,
CIB1, CIB2, CIRBP, CIRSR, CKLF, CLEC7A, CLIC4, CLN3, CLU, CMSS1, CMTM3, CNN3, CNPY4, COG6, COL16A1, COL6A2, COLGALT2, COMMD1, COMMD3-BMI1, COPG1, COPRS, COPS2, COQ7, CORO1A, COTL1,
COX16, COX7A2L, COX8A, CP, CPLANE2, CPSF6, CPT2, CREB3L2, CRK, CRKL, CRYAB, CSF1, CSF3R, CST7, CSTA, CTF1, CTNNAL1, CTPS2, CTSE, CTSH, CTSK, CTU2, CUL4A, CUTA, CUX2,
CWF19L2, CYBA, CYBC1, CYP27A1, CYP4V2, CYTH3, DBT, DCP1A, DCPS, DCTN2, DDIT4, DDRGK1, DDX25, DDX5, DDX52, DEGS1, DENND2B, DENND6B, DEPDC5, DEPP1, DERL2, DGAT1, DGKA, DHPS, DHRS1,
DIABLO, DIDO1, DIS3L, DISP2, DLEU7, DLX2, DNAJA1, DNAJC12, DNAJC18, DNAJC3, DNAJC4, DNAJC6, DNM1, DNMT1, DPH3, DPH3P1, DPP6, DPY30, DUSP16, DUSP28, DYNC1I1, DYNC2I1, DYRK1B, EBPL, ECH1,
ECHDC2, EEF1D, EEF2, EFEMP2, EFR3A, EHD4, EIF1AD, EIF2AK2, EIF2B4, ELF1, ELF2, ELOA, ELP2, EMC1, EMILIN2, EN2, ENDOD1, ENSA, ENTPD5, EOLA1, EOLA2, EP300, EPM2AIP1, EPS15, ERCC3,
ERCC4, ERCC5, ERGIC3, ERICH6, ERMARD, ERRFI1, ETAA1, ETNPPL, ETS2, EVC2, EXD2, EZR, F8A1, F8A2, F8A3, FAAH, FAF1, FAH, FAHD2A, FAHD2B, FAM185A, FAM221A, FAM3C, FAM53C, FAM76B,
FAS, FBL, FBXL5, FBXO3, FBXO38, FBXO44, FBXO6, FBXW8, FCGR2A, FCGR2B, FCGR2C, FCHSD1, FEM1B, FEN1, FGF1, FHL1, FIS1, FKBP11, FKBP14, FKBP4, FKBP5, FKBP9, FLCN, FLII, FLOT1,
FLOT2, FMC1, FMC1-LUC7L2, FNTA, FRRS1, FRS2, FURIN, GAA, GALK1, GALNT1, GALNT10, GALNT9, GAPDH, GCOM1, GDI1, GDPD3, GEMIN7, GFAP, GFPT2, GGACT, GIGYF2, GIMAP6, GINM1, GIT2, GJB2,
GJB6, GKAP1, GLB1, GLG1, GLIPR2, GLO1, GLRX, GLYR1, GM2A, GMPPA, GNA15, GNAI2, GNAS, GNG3, GNG4, GOSR1, GOT1, GPLD1, GPN3, GPNMB, GPR162, GPR65, GPRASP1, GPRIN1, GPT2,
GPX3, GPX8, GRK2, GRN, GSPT2, GSS, GTF2H5, GTF2IRD2, GTF2IRD2B, GUSB, H2BC13, H2BC18, H2BC5, HACL2, HAP1, HAPLN4, HBP1, HBS1L, HDAC1, HEATR5A, HERPUD1, HES6, HEXIM1, HFE, HIGD2A,
HIGD2B, HINT1, HJURP, HK2, HMCES, HMGCS2, HMGN3, HMGN5, HNRNPC, HNRNPCL1, HNRNPCL2, HNRNPCL4, HOOK2, HOXA7, HOXB5, HOXC6, HP1BP3, HPS6, HSD17B11, HSD3B7, HSP90AB1, HSP90AB3P, HSPA2, HSPA8, HSPB6,
HUS1, HYI, IDH3A, IDO2, IER3, IER3IP1, IFI27, IFI27L1, IFI27L2, IFIT2, IFIT3, IFITM1, IFITM2, IFITM3, IFNGR2, IGSF3, IK, IKBIP, IL13RA1, IL4, ILDR1, ILK, INA, INCENP, ING3,
INSYN2B, IQCB1, IRF2, IRF3, IRF9, IRX5, ISCU, ITFG2, ITGA3, ITGAV, ITGB4, ITGB5, ITGB6, ITPK1, ITPKC, ITSN2, JDP2, JMJD6, KANK1, KANSL3, KAT2B, KAZALD1, KBTBD7, KCNAB3, KCNE2,
KCNRG, KCTD10, KDELR2, KDM4A, KIF18A, KIF1A, KIF1B, KIF4A, KIF4B, KIN, KL, KLC4, KLF6, KLHDC10, KLHDC2, KLHL14, KLHL5, KLHL6, KLRB1, KMT5B, KNDC1, KRR1, L3HYPDH, L3MBTL3, LAMA2,
LAMC2, LAMP1, LAMP2, LANCL2, LASP1, LAT2, LCE3A, LCE3B, LCE3C, LCE3D, LCE3E, LCMT1, LCN2, LCP1, LENG1, LEO1, LEPROTL1, LGALS3, LGALS3BP, LGALS8, LHFPL2, LIG1, LIMA1, LMNA, LNPEP,
LRG1, LRIG3, LRRC41, LRRC8A, LRRCC1, LRRN1, LTK, LUC7L3, LURAP1L, LY6H, LY9, LYPLA1, LYZ, LYZL4, LZTR1, LZTS2, MACROD1, MAD2L1, MAGED1, MAGED2, MAN1B1, MAN2B1, MANBA, MAP1B, MAP2K3,
MAP3K6, MAP7D2, MAPDA, MAPK8IP2, MAPKAPK2, MAPT, MARCHF2, MAT2A, MAX, MCL1, MCM4, MECP2, MED12, MED19, MED20, MED22, MED30, MERTK, METAP2, MFF, MFN1, MFSD2A, MFSD6, MGARP, MGST1,
MGST3, MIB2, MICOS10-NBL1, MICU2, MIER1, MIF4GD, MIGA2, MINDY1, MIX23, MKLN1, MNAT1, MNS1, MOB3A, MOSPD1, MPDZ, MRPL48, MRPS11, MRPS22, MRPS31, MS4A6A, MS4A6E, MSANTD4, MSH6, MSN, MSRB1,
MSRB2, MTA3, MTBP, MTERF4, MTHFSD, MTRR, MTSS1, MVB12A, MVP, MXD4, MYCL, MYCLP1, MYD88, MYG1, MYZAP, N4BP2, N4BP2L1, NAA10, NAA16, NAGK, NANOS2, NAPEPLD, NAXE, NBL1, NCAPD2,
NCEH1, NCKIPSD, NDE1, NDUFB6, NDUFC2, NDUFC2-KCTD14, NEDD1, NEK3, NEK9, NELFB, NELL2, NET1, NEU1, NFE2L3, NFKBIA, NFKBID, NFRKB, NFYA, NFYC, NHLRC2, NICN1, NIPBL, NIPSNAP1, NKAP, NKD2,
NKRF, NKX6-1, NMT1, NOA1, NOD1, NOPCHAP1, NPM3, NQO2, NR1H2, NRADDP, NRN1, NUAK2, NUCB1, NUDT12, NUDT22, NUDT6, NUDT8, NUP133, NUP43, NXPE4, OASL2P, OAT, OAZ1, OGT, OLA1,
OLIG1, OMA1, OPRL1, OR1M1, ORC6, OSMR, OSTC, OSTF1, OSTM1, OTUD7B, OXNAD1, P2RY6, PABIR2, PAFAH1B3, PALLD, PAOX, PARP14, PARVA, PBDC1, PBXIP1, PCBP1, PCCB, PCDH1, PCDH10, PCDHA10,
PCDHB3, PCED1A, PCGF6, PCNX4, PCOLCE2, PCSK7, PCYT1B, PDCD2, PDCL, PDE4A, PDE4DIP, PDHB, PDIK1L, PDK4, PDLIM4, PDS5B, PEX11A, PEX11B, PFDN5, PGP, PHACTR4, PHC1, PHF2, PHF6, PHOSPHO2,
PIBF1, PIGH, PIK3C2A, PIK3C2G, PIK3R1, PIP4K2C, PITHD1, PITPNM1, PJA1, PKIA, PLCD4, PLCG2, PLEK, PLEKHF1, PLEKHG2, PLIN3, PLIN4, PLOD3, PLPBP, PMM2, PNMA3, PNPLA1, PNPLA2, PNPO, POGLUT1,
POGLUT2, POLD1, POLD2, POLK, POLL, POLR1A, POLR2F, POLR2M, POLR3K, POMT2, PON2, PPFIBP2, PPIL3, PPL, PPM1E, PPM1M, PPP1R26, PPP1R35, PPP1R3F, PPP6C, PRDX1, PRDX4, PRELP, PRIM2, PRKAR1B,
PRKD3, PRKRA, PRMT2, PRMT3, PRMT7, PROS1, PRPF3, PRPF38A, PRPF8, PRPS1, PRR13, PRR14, PRRC1, PSAT1, PSENEN, PSIP1, PSMA5, PSMB10, PSMB5, PSMB7, PSMC4, PSMD11, PSMD7, PSME1, PSME2,
PSMF1, PTGS1, PTPDC1, PTPN21, PTPRO, PXYLP1, QARS1, QPCT, QRSL1, RAB18, RAB21, RAB23, RAB28, RAB29, RAB31, RAB32, RAB39A, RAB3GAP1, RAB5A, RAB8B, RABGAP1, RABGGTB, RABIF, RABL2A, RABL2B,
RANBP9, RANGAP1, RAP2C, RAPGEF3, RASGRF1, RASSF4, RASSF5, RBBP5, RBBP6, RBM28, RBM4, RBM43, RBM47, RBM4B, RBMS2, RCAN3, RCC1L, RDH12, RDH14, RDM1, REEP3, RELA, RELL1, RENBP, RETSAT,
RFFL, RFTN2, RGMB, RGS1, RHBDD1, RHNO1, RHOBTB3, RHOJ, RHOU, RIC3, RIN2, RIPK1, RNASEK, RNASET2, RNF135, RNF167, RNF19A, RNF25, RNPEP, ROCK1, ROCK2, ROM1, RPA1, RPA2, RPL13A,
RPL18, RPL21, RPL22, RPL23, RPL30, RPL34, RPL36A, RPL36AL, RPL39, RPL7A, RPL7L1, RPLP0, RPLP0P6, RPP25L, RPRD1B, RPRD2, RPRM, RPS15A, RPS24, RPS4X, RPS5, RPS6, RPS7, RPS9, RRBP1,
RRM1, RRM2B, RSRC1, RTL8A, RTL8B, RTL8C, RUFY1, RUFY3, RUSC2, RUSF1, S100A1, S100A13, S100A4, S100A6, SAMD14, SAMD9L, SAMSN1, SAP30, SARAF, SAT1, SAT2, SATB1, SAV1, SCAMP2, SCARB2,
SCCPDH, SCP2, SCRG1, SDF2, SDHAF1, SEC23B, SEC61A2, SELENOH, SELENON, SELENOO, SELENOP, SEMA3F, SENP1, SEPHS1, SEPTIN2, SEPTIN8, SERP1, SERPINA3, SERPINB6, SERPING1, SERPINI1, SESN1, SFT2D2, SGCB, SGF29,
SGPL1, SH3BGRL, SH3BP2, SH3GL2, SH3YL1, SHC1, SHISA5, SHOX2, SIRT3, SKAP2, SLA, SLAMF9, SLC11A1, SLC12A2, SLC14A1, SLC17A5, SLC25A18, SLC25A36, SLC25A38, SLC27A2, SLC29A1, SLC2A1, SLC30A5, SLC35A5, SLC35E3,
SLC38A2, SLC39A6, SLC44A2, SLC46A3, SLC4A2, SLC5A5, SLC66A3, SLC67A1, SLC75A1, SLC7A6, SLC9D1, SLF2, SMARCD2, SMIM26, SMOC1, SMPD1, SMYD2, SMYD4, SNAP23, SNAP47, SNRNP25, SNRPB, SNRPN, SNURF, SNX16,
SNX24, SNX4, SNX6, SON, SORBS1, SPAG5, SPHK1, SPHK2, SPP1, SPR, SPSB1, SREBF1, SREK1, SRFBP1, SRI, SRP9, SRPRB, SRSF6, SS18, SS18L1, SSBP1, SSR4, STAG2, STAMBPL1, STARD7,
STAT1, STAT3, STIMATE, STIP1, STK36, STMN2, STRIP1, STX18, STX5, STX7, SULT1A1, SULT1A2, SULT1A3, SULT1A4, SULT2B1, SUMF2, SURF1, SUSD6, SUZ12, SYAP1, SYN1, SYP, SYTL2, TAB2, TACR2,
TADA1, TAF12, TAF5, TAF9B, TAGAP, TAX1BP3, TBCA, TBCB, TBPL1, TCAF2, TCAF2C, TCEAL3, TCEAL5, TCERG1, TCF12, TCIM, TCIRG1, TEX9, TGFB1I1, TGFBR2, THAP12, THBS2, THTPA, TIMM21, TIMP1,
TIMP2, TIPIN, TJP2, TLCD5, TLR2, TLR7, TMC6, TMCC3, TMED4, TMED8, TMEM130, TMEM144, TMEM14B, TMEM14C, TMEM14DP, TMEM14EP, TMEM171, TMEM176B, TMEM183A, TMEM183BP, TMEM237, TMEM25, TMEM255A, TMEM38B, TMEM42,
TMEM43, TMEM59L, TMEM62, TMEM9, TMEM9B, TMIE, TMOD3, TMTC2, TMUB1, TMX4, TNFRSF11B, TNFRSF13C, TNP2, TOB1, TOE1, TOPORS, TOR1AIP1, TP53I11, TP53INP1, TPI1, TPM3, TPPP3, TRA2A, TRAF6, TRAM1,
TRAPPC1, TREM2, TRIM26, TRIM3, TRIM32, TRIOBP, TRIR, TRMT2B, TRO, TRPV2, TRUB2, TSC22D3, TSEN15, TSPAN6, TSPO, TTC3, TTC33, TTC39A, TUBD1, TUBGCP2, TWIST1, TXLNG, TXNIP, TXNRD2, TYROBP,
UAP1L1, UBA2, UBAP2L, UBE2L3, UBE2L5, UBLCP1, UBQLN1, UCHL1, UCHL5, UGT1A10, UGT1A6, UGT1A7, UGT1A8, UGT1A9, UHMK1, ULK1, UMPS, UNC13B, USP18, USP19, USP24, USP41P, USP47, USP53, USP54,
VAMP8, VAT1, VCP, VDAC3, VEZF1, VIM, VKORC1, VMA12, VPS28, VPS35L, VPS37D, VSNL1, VWA5A, VWA5B2, VWF, WDCP, WDR19, WDR6, WDR76, WLS, WT1, XDH, XPA, XPO7, XRCC2,
YIF1A, YIPF2, YKT6, ZBTB33, ZBTB44, ZC3HC1, ZCCHC8, ZCCHC9, ZFAND2A, ZFAND6, ZFAS1, ZFP30, ZFP36, ZFP37, ZFP64, ZFX, ZMPSTE24, ZNF12, ZNF212, ZNF235, ZNF24, ZNF275, ZNF276, ZNF282, ZNF410,
ZNF551, ZNF579, ZNF585A, ZNF585B, ZNF629, ZNF764, ZNF780A, ZNF780B, ZNF791, ZNHIT2, ZRANB3, ZW10, ZYX
